# MCF7 TOREMIFENE CITRATE 10NM 24H

Organism: Homo sapiens
Source: Enrichr library Sciplex Drug Perturbation Signatures 2025
Set type: genes differentially expressed after treatment with a drug or compound
Resource: https://jaspar.elixir.no/

Up-regulated or higher (498):
ABCA5, ABHD12, ACAP3, ACIN1, ACO2, ACSS3, ADAMTS17, ADAMTS19, ADAR, AFF1, AK3, AKAP13, AKAP9, ALCAM, ANAPC5, ANKAR, ANKRD50, ANKRD52, AP1B1, ARF1, ARHGAP5, ARHGEF28, ARID1B, ARID2, ARID4B,
ARL15, ARMC9, ARMH3, ARMH4, ARRB1, ARSD, ARTN, ASCC1, ATOSA, ATP11B, ATP2A3, ATP6V0B, ATP6V1G1, ATP8B1, ATRX, ATXN2, AUTS2, BAG5, BAZ1A, BAZ2B, BCAR3, BCAS3, BCAS4, BICD1, BMAL2,
BPTF, BRWD1, BTBD7, CA12, CA2, CA4, CAB39, CADM1, CALCR, CAPNS1, CASK, CASTOR2, CC2D1A, CCDC83, CCSER1, CD164, CDC14A, CDC42BPB, CELSR2, CEMIP2, CENPE, CENPI, CENPP, CENPT, CEP290,
CERS2, CERS4, CFAP161, CFAP44, CHD6, CHD8, CHDH, CHFR, CKAP5, CLDN3, CLNS1A, CNKSR3, CNNM1, CNNM3, COA1, COL4A5, CPA6, CPPED1, CPSF7, CSNK1A1, CST3, CTNND2, CUEDC1, CUX1, CXXC5,
DCAF5, DCDC2, DENND4C, DHCR7, DHDDS, DHTKD1, DIAPH2, DLG5, DNAH14, DNM1, DNMBP, DNPEP, DPYD, DRAM1, DTNA, DYNC1H1, ECE1, ECHDC2, EDA, EFCAB14, EFNA5, EIF4G3, EIF5AL1, ELP3, EMSY,
EPB41L1, EPS15L1, ERBB4, ERC2, ERG28, ESR1, ESYT2, ETFA, EXOC4, EXOC6, EXOC6B, FAF1, FAF2, FAM120AOS, FAM168A, FAM234A, FBXL20, FBXW11, FCHSD2, FDPS, FGF13, FGFR1, FKBP4, FRMD3, FRYL,
GAPVD1, GIPC1, GLCCI1, GLTP, GNA14, GNAS, GNPTAB, GPC6, GPHN, GPR137, GPR137C, GPRC5A, GRAMD1A, GREB1, GREB1L, GRHL2, GSE1, GSK3B, GSPT1, GTF3A, GULP1, H2AC6, H2BC5, H2BC8, H4C8,
HCFC1, HDGFL3, HEATR5A, HECTD1, HERC1, HIF1A, HIVEP3, HM13, HNRNPR, HNRNPUL1, HOOK2, HRNR, HS3ST3A1, HS3ST5, HS6ST1, HS6ST3, HSDL2, HSPA9, IFI27, IFI6, IFITM3, ILF3, INO80D, INTS6, INVS,
ISG15, JADE3, JMJD8, KANTR, KCMF1, KDM4B, KEAP1, KIF14, KIF21A, KLHL24, KRI1, KRR1, KRT18, KRT8, KTN1, LARGE1, LARP4, LATS2, LLGL2, LPP, LRBA, LRCH1, LRCH3, LRP10, LRRC37A3,
LRRC59, LTBP1, LUC7L, LY6E, MACO1, MACROD2, MAGT1, MALRD1, MAP2K4, MAP3K2, MAP3K21, MAP3K9, MAPK3, MAPK8, MAPKAP1, MARCHF3, MARK2, MARK3, MDGA2, MECOM, MED12, MED13, METRNL, METTL15, MKI67,
MKLN1, MLPH, MMAB, MMGT1, MPG, MSI2, MTCH2, MUC1, MYO5C, MYOF, N4BP3, NCAM2, NCOA3, NCOA4, NCOA6, NCOR1, NDUFS8, NEDD9, NEMF, NHSL3, NIPBL, NPAS3, NPNT, NR6A1, NRF1,
NRG3, NTN1, NUCB2, NUP160, NXNL2, OPHN1, OSBPL10, OSBPL9, OTUD7B, PABPC1, PACS1, PAPOLA, PARD3B, PCNT, PCNX1, PCSK2, PCSK7, PCYT1A, PDS5B, PDZRN3, PHACTR2, PHC3, PHF20, PICALM, PIGN,
PIGU, PIK3C2A, PLCB4, PLCXD3, PMEPA1, PNPLA8, POLD1, PPDPF, PPFIA1, PPIA, PPIL4, PPM1D, PPP1CB, PPP2R5A, PPP2R5E, PREX1, PRKAG2, PRPF38B, PRPF8, PRRC2C, PSMA5, PSMB7, PSMD4, PTK2, PTOV1,
PTPRG, PTPRK, RAB11FIP3, RAB7A, RABEP1, RABGAP1, RAD18, RAD23A, RAD51B, RAPH1, RASGRP1, RBBP5, RBL1, RBL2, RBM6, REEP3, RERE, RET, RGS17, RGS22, RGS6, RMND1, RNASEH2A, RNASEK, RNF114,
RNF115, RNF216, RNF24, RNFT1, RRBP1, RREB1, RSRC1, S100A11, SAFB2, SAMD12, SAMHD1, SCAP, SCCPDH, SCD, SEC23B, SEC63, SENP1, SFSWAP, SFXN2, SGMS1, SIPA1L1, SLA2, SLC12A2, SLC19A2, SLC24A3,
SLC25A1, SLC25A25, SLC35F5, SLC38A2, SLC3A2, SLC44A2, SLC4A2, SLC52A2, SLC6A14, SLC9A1, SLCO3A1, SMARCA4, SMG1, SNRNP200, SNX27, SORT1, SOS1, SP100, SPATS2, SPDEF, SPOP, SPRING1, SPTSSB, SRGAP1, SRPK1,
SSH2, SSR4, ST3GAL2, ST7L, STARD10, STARD13, STC2, STK25, STX16, STXBP5, SUGP2, SULT2B1, SYTL2, SYTL5, TAB2, TAC4, TAF7, TANC2, TAOK3, TAPBP, TBC1D12, TBC1D22A, TBC1D2B, TBC1D5, TBC1D8,
TBC1D9, TBCK, TEX14, TFAP2C, THEM6, THOC2, THSD4, TIMM44, TINCR, TJP1, TMBIM6, TMCC1, TMEM120B, TMEM184A, TMEM248, TMEM64, TMTC2, TMTC3, TMX1, TNRC18, TNRC6C, TOM1L2, TOP2A, TOR1AIP2, TPGS1,
TPRN, TRA2A, TRAFD1, TRAM1, TRIB3, TRIM37, TRIM56, TRIO, TTC17, TTC9C, TUBB4B, TXNRD1, UBAP2, UBL4A, UBN1, UBR3, UGDH, USP32, USP34, USP47, USP54, USP8, VAV3, WDFY3, WDR20,
WDR45, WDR59, WDR73, WNK1, WWC2, WWC3, WWOX, WWP1, XBP1, XRCC6, XRN2, YAF2, YY1, YY1AP1, ZFAND3, ZFHX3, ZHX3, ZKSCAN1, ZMYM4, ZNF652, ZSWIM6, ZXDC, ZZEF1

Down-regulated or lower (499):
SYT12, DIS3L2, ARPC2, ANKRD11, AP1S3, RPS14, RPS29, MYO9B, PHAX, RPS7, SIDT1, GFOD1, DCLRE1C, PDS5A, LONRF2, RPS17, PPP1R10, NAALADL2, NR2F2, EDF1, UBL3, SMC4, PBX1, TFF3, CCND1,
RPS3, PEBP1, SND1, CMSS1, PAWR, RPS20, TP53, PPM1G, RGS3, METAP2, ORC4, BAIAP2L1, IQANK1, LSM4, PITPNB, MTDH, CYP20A1, LDLRAD4, UCP2, YWHAZ, CUL1, TMEM164, AIG1, SEPTIN9, NUCKS1,
IGFBP5, UBA52, MAP3K20, SMAD3, TOP2B, APBB2, UBTF, CMIP, ATP5F1E, TSC22D1, SMURF2, MACC1, HMCN1, WSB1, DLGAP3, DOCK1, RPS27A, PPM1H, KIF13A, H3-3B, ZNF627, SLC38A1, FOXN3, H2AZ2, RPL18,
SLC43A2, RPL7, RBMS1, LPCAT1, MYADM, NBAS, HNRNPA3, POLDIP3, HECTD4, ARID1A, FANCI, AGAP1, RPS11, RPL19, SLC4A10, NBEA, BCAS2, BLTP3A, YME1L1, MAML3, ADIPOR2, ATRAID, EXT1, TPT1, AMBRA1,
RPS8, ZMYM2, SEC31A, FAM133B, TTC39C, SLC7A2, GCLC, COX6C, ITGA2, PPP1R21, MYO5A, RPL23, RPL6, SKIC3, RPL10A, DSTN, IQGAP1, ESRP1, TM7SF3, DTNB, RPS2, TTC28, SPTAN1, GAPDH, CHURC1,
MTHFD1L, HECW2, VMP1, ESYT1, NT5C3A, ZER1, NT5C2, NOL10, LDAH, HSPH1, GNAQ, MOB1A, VPS51, EIF3B, MESD, TUBGCP5, LMBR1, PARD6B, TTC19, COX4I1, WDR41, SUCLG2, BZW2, SMIM14, RFX7,
SPIDR, AAGAB, RPL4, UBE2Z, OLA1, APLP2, SREBF2, RBM28, RPL13A, PRRC2B, SERPINA3, CREB3L2, RPL23A, PTBP1, ENO1, RPL3, NRIP1, NUP214, EEF1B2, SERINC5, NOL11, PPP1CA, ABTB2, BRIP1, GRB2,
RPL15, RPLP1, VPS13B, NOP58, NCKAP5, SUPT16H, SMURF1, SMARCC1, ABL1, ATP2B4, SLC25A2, USP14, HID1, PBX3, SIN3A, UBE3C, BCL9L, TET2, NPM1, CBX5, SGCG, PRKRIP1, JARID2, RPL37A, MAP4K3,
PRKDC, ADCY1, CHD4, DDX6, RPL31, PER2, CRACD, IMMP2L, REST, STK4, DLG1, CALR, RPS6KA5, YWHAB, SETD2, RPL30, EIF3A, TMED10, ACTG1, MTHFD1, RNF149, BMP7, TBL1XR1, FAU, DENND1A,
RPS12, WEE1, NVL, LMTK2, MYO1E, GLO1, EIF2S1, METTL16, BTF3L4, CTSD, TFF1, HACD3, SSR2, SYCP2, SDK1, ADAM10, BICDL1, PAPSS2, MLLT3, CYBA, GFRA1, MB21D2, SLC39A11, RAB31, ZNF33A,
PTRH2, MAN1A2, ADPGK, LYRM2, TLK1, SPTBN1, PHGDH, RPS5, RPS6, PCM1, MRPL13, MICU1, SRRM2, OPA3, LMNB1, TULP4, MYO10, MCM3AP, MBOAT2, BRCA1, ZNRF3, KAT6B, EIF1, RPS24, RPLP2,
EMP2, NUCB1, TBL1X, AREG, PRDX5, NALF1, RPL32, RALGAPA2, ZMYND8, ATL3, MAP7, QTMAN, CHLSN, RPS10, HSP90AA1, TUFM, SDC1, ZNFX1, HNRNPF, APPBP2, KDM6A, ACTN4, RFWD3, PCMT1, DIDO1,
TOP1, RPRD1A, TMSB10, SVIL, RPL11, ZNF124, CYRIB, COX8A, ZMYND11, SPPL2A, EML4, URI1, GON4L, PLK2, PKN2, BICRAL, HNRNPU, LMNA, LRP1B, SEMA3C, MAP4K4, CYB5B, RPN1, IGF1R, PRR11,
SMG7, POLG2, EEF2, FANCC, ZNF609, GNAI3, GTF2A1, DCAF4, EZH2, FOXK2, ATXN7L1, MUC16, XPO5, SHARPIN, ERBB3, PCYOX1, STK24, UBR5, TENM3, CYB561, RPL12, DCAF7, HIP1, GALNT6, SEPTIN6,
TGOLN2, NFATC3, ENSA, LRRFIP1, PIP4K2A, PUM1, ACTR3B, MYL6, RNGTT, PFKL, RPL37, SENP5, ELAPOR1, NPDC1, FLNA, ARHGAP35, RPS19, SENP6, NDUFS1, ELOVL6, ADGRG6, ZBTB35, JUP, SPTLC2, RTN3,
SRPK2, KAZN, LOC112694756, NOS1AP, HNRNPA1, SIPA1L3, RHPN2, PCDH7, RPL35A, MAVS, NAA15, PRKCE, ANKRD28, RPL8, NCKAP1, HNRNPC, ANKRD13D, STRBP, DSCAM, LONP2, RANBP17, MICU2, NRP1, ZNF292, TM7SF2,
MYH9, RERG, SETX, ACSL3, CANX, BAZ1B, RPLP0, ITGB4, CARMIL1, TSEN2, OSGIN2, HSP90B1, EEIG2, GNPDA1, RPL29, AVL9, EPHA4, NF1, ATAD2, SUMF1, RPL28, RPL27A, ARHGAP1, ARSG, MAPK6,
STX8, FUT8, MAP4, SKA2, CDC42SE2, RSF1, PUS7, GPATCH8, KCNK1, SMYD3, PLCB1, LYPD6B, RACK1, TOMM20, EIF4G1, OGA, YWHAE, PPP1R12A, CLINT1, TAF1, XPO6, MYO19, RPL39, RPL27, RPL36,
RPS18, TMEM63A, ARB2A, PSMD1, RPS25, CLTC, EPCAM, RPS16, SYAP1, GPATCH2, PTPRF, ABCA12, ATXN1, ERC1, RBM3, RPL7A, FAM91A1, EIF4B, PIAS1, PTGES3, PPP6R3, JPT1, SULF2, SYNE2, MIDEAS,
CCT6A, TPM4, MED13L, TRPS1, PITPNC1, ZZZ3, RBM39, NHP2, AKAP10, CDV3, NIPAL2, CD58, WWTR1, MYBL1, ZNF791, RAP1B, EIF3H, KMT5B, AGO2, PIP5K1A, TAF3, RAB22A, GATAD2A, TMEM150C
